# TPK1

Organism: Homo sapiens
Source: Harmonizome dataset LINCS L1000 CMAP CRISPR Knockout Consensus Signatures
Set type: gene perturbation
Association: gene-gene associations by differential expression of gene A following perturbation of gene B
Measurement: gene expression by L1000 assay

thiamin pyrophosphokinase 1. This gene encodes a protein, that exists as a homodimer, which catalyzes the conversion of thiamine to thiamine pyrophosphate. Alternate transcriptional splice variants, encoding different isoforms, have been characterized. [provided by RefSeq, Jul 2008] (NCBI Entrez Gene Database, 27010)

Increased expression (249):
SPOCK1, JCHAIN, CXCL14, CXCL13, CDK14, KRT13, IKBKE, PTPRZ1, FKBP11, GALNT14, MAGEA3, S100A7, FABP7, TUBB2A, MT1HL1, SLC25A46, POU2AF1, RNF167, MT1X, CAV1, MT1G, MT1H, SPRR1B, AHNAK2, EAF2,
CLCA2, PWP1, CD40, RHCG, CRYBG1, RHOB, GNAS, ECM1, GSTT1, GPATCH8, GABRP, TNC, HOPX, SLC6A14, SLC2A5, CIAO3, KRT6A, PPBP, PALLD, FAM3C, SERPINB3, DDR2, UXT, CA12, DERA,
ZIC1, BCHE, MAGEA12, MT2A, SLC6A8, MS4A1, LY6D, KCNJ16, F12, PRAME, KCNJ15, ORC1, ADM, CSRP2, GEM, SLC4A1, TXNDC9, XIC, GPR87, GAL, RRAS2, CD58, MRPS16, SERPINB4, RPL14,
RXYLT1, PSMD9, HMGA1, ITGA3, LYPD3, AMMECR1, SALL1, HOMER3, LRP4, AKR1B10, BHMT, FGB, SUPV3L1, NDRG4, MZB1, DKK1, TGFA, SDC1, MME, SCEL, SPRR3, MNAT1, DLEU1, CCNI, DEFB4A,
HSPB8, ARNT2, PDZK1IP1, HYAL1, KRT15, TRIP6, KRT16, SORD, NQO2, PADI3, OSBPL8, EFEMP1, NES, RFTN1, YBX3, BHMT2, GPRC5A, GBA3, TFR2, CST6, GPNMB, ATOX1, VSNL1, LTF, IL33,
CRABP2, FGG, PSIP1, ALDH8A1, GSDME, ENAH, CYP1A1, SPIB, KRT1, KLF11, ATG3, HSPB1, COPS2, CXADR, ARMCX2, CAV2, HTRA1, MAB21L1, ARL5A, CEMIP, S100A2, METAP2, DCHS1, EDNRB, TNFRSF17,
ZNF22, CLEC2B, SPRR1A, E2F2, DUOX2, NT5DC2, MAL, DIPK1A, EPB42, RAI14, HAL, H2AC6, TCL1A, GABBR1, BIRC5, CYP4A11, ST13, SLC1A1, PCOLCE2, PKP1, BACH1, MSX1, AQP3, POLR3G, IVL,
SCN3A, VAMP7, SERPINB5, UMOD, PRTN3, LMO3, PLK1, ID3, UQCRB, ALDOB, CAMK2N1, CYP24A1, RAD23B, CCDC85B, RFC5, CD19, NRN1, OLFM1, PPARGC1A, ANGPT1, POLE3, NFIB, SPARC, RPL29, MYBL1,
FABP4, YES1, CTNNA2, SGCG, RPS6KA1, G6PC1, RAB38, FSCN1, HSP90B2P, MRPS31, GRB7, LCK, DPYS, POLR1D, HBD, CD59, TNFRSF1A, OGFOD1, SPRR2B, PLA2G4A, H1-10, CCT8, PSMB9, VGF, PRUNE2,
NOP53, ACAP2, NT5C3A, EIF4EBP1, PRDX2, CYP1B1, ADH1B, PTHLH, ESD, IFI16, CFHR4, MTCL1, EIF4B, AIM2, STOM, CD79A, TOMM20, TKTL1, ATP6V1A, CCL20, TYRP1, CALML5, KRT6B, LINC00623

Decreased expression (248):
AGR2, WT1, RNASE1, EPCAM, ARID4A, SFRP4, LYZ, LAMP5, TM4SF1, ENC1, C2CD5, CPB1, PCNA, HSPA1A, MYO5C, DACH1, IL1R1, GATA6, RGS1, TSPAN8, SPINT2, DAPK1, PEG3, SPON1, PDGFC,
MAP7, FBXO21, AKR1C3, TYROBP, CST3, F13A1, PLAAT3, GAS6, BHLHE41, SERPINA1, PDGFRL, ANPEP, KRT18, FCER1G, GAB2, PTPRN2, RAP1GAP, SLC12A2, AHR, SAMSN1, ANXA3, LGR5, TPSAB1, GPC3, DHRS2,
NR4A2, ATP8A1, SIDT2, MANSC1, RESF1, MS4A4A, STT3A, XPNPEP1, RHOBTB3, AMH, CD14, PKP2, PAN2, PHACTR2, TFF3, SLC4A4, REEP5, COMP, FAR2, ENPP1, DHCR24, TSPAN13, MARCKS, CEACAM6, REEP1,
TPPP3, DLK1, PAPSS2, F2RL1, KRT19, HERC5, TWIST1, GAS1, ATP9A, CDH11, PTK2, PROM1, WLS, SC5D, HYOU1, KRT8, PLAT, NID2, CDH17, CLU, SPRY1, LGALS3, THBS4, MYRF, DSP,
NOTCH2, SPRY2, MX1, EPHX1, EFNB2, IQGAP2, PTPRE, CD93, SLC2A3, SORL1, SQOR, TTC39A, CTSZ, FILIP1L, PRSS3, TOB1, DOCK9, WFDC2, RASSF2, MBL2, SERINC5, CDS1, IL6ST, ELN, CDKN2C,
S100A4, MYO6, SIM2, CPVL, RNASE6, DCN, QKI, SOX9, SLC46A3, NPTX2, GPR183, PIP, C1QA, MUC16, CHN2, FUCA1, TSPYL5, SPAG1, SLC7A7, SYBU, IRX5, ADO, TFF1, COL1A2, ESYT1,
BTBD3, MYOF, SUSD6, RAB40B, ERBB4, TMSB15A, CDKN2A, CLDN3, MAGED2, MMP2, ARCN1, TACSTD2, SLC25A13, DACT1, CRIP1, ST6GALNAC5, SLC35A3, MB, SNRPB, IL10RA, TLE4, PTGIS, SYNE1, NPC1, TOX,
DYNLRB1, ELF4, SHTN1, CTSS, FUT8, COL16A1, MT1M, TCEAL4, C1QB, PCSK6, CILP, EGR2, LOC283683, UNC13B, CDH1, MDK, EVI2A, ATP2A3, MS4A6A, COBL, FBP1, USP13, CA2, ACTA2, COL3A1,
ENDOD1, CYBB, STC2, SRPRA, SORT1, MLPH, SUCO, ADAP1, CHI3L1, TYMS, IFI44L, WWP1, TARP, PMP22, ISG15, DNAJB6, HOXC6, ADAMTS1, IFI6, PCOLCE, COL6A3, PTS, CLEC7A, ARHGAP25, BRD2,
PDGFRA, PRKCZ, HERC6, TMEM230, LPIN2, PON2, CEBPA, JAM3, ZBTB38, BCAT2, DXO, PDE10A, CD300A, H2AX, LEPROTL1, BCAS1, PTGER4, ACAA2, GPX2, CD163, NR4A1, C3AR1, TENM4

Link: https://ncbi.nlm.nih.gov/gene/27010
